# CPC006 HEC108 6H-hki-272-10.0

Organism: Homo sapiens
Source: Enrichr library LINCS L1000 Chem Pert
Set type: genes differentially expressed after treatment with a drug or compound
Resource: https://clue.io/

Up-regulated or higher (69):
- AAK1 (AP2 associated kinase 1)
- ABI2 (abl interactor 2)
- ABR (ABR activator of RhoGEF and GTPase)
- AGL (amylo-alpha-1,6-glucosidase and 4-alpha-glucanotransferase)
- AKR1A1 (aldo-keto reductase family 1 member A1)
- AP3S2 (adaptor related protein complex 3 subunit sigma 2)
- APLNR (apelin receptor)
- APOBEC3G (apolipoprotein B mRNA editing enzyme catalytic subunit 3G)
- ARHGAP12 (Rho GTPase activating protein 12)
- ASRGL1 (asparaginase and isoaspartyl peptidase 1)
- ATG13 (autophagy related 13)
- ATG9A (autophagy related 9A)
- ATXN1 (ataxin 1)
- BATF (basic leucine zipper ATF-like transcription factor)
- BTBD3 (BTB domain containing 3)
- BTF3P11 (basic transcription factor 3 pseudogene 11)
- C2CD5 (C2 calcium dependent domain containing 5)
- CASQ2 (calsequestrin 2)
- CAT (catalase)
- CBFA2T2 (CBFA2/RUNX1 partner transcriptional co-repressor 2)
- CBLL1 (Cbl proto-oncogene like 1)
- CCDC30 (coiled-coil domain containing 30)
- CCDC81 (coiled-coil domain containing 81)
- CCHCR1 (coiled-coil alpha-helical rod protein 1)
- CCT8 (chaperonin containing TCP1 subunit 8)
- CDKN2A (cyclin dependent kinase inhibitor 2A)
- CLCN7 (Cl-/H+ antiporter 7)
- CPNE6 (copine 6)
- CREBL2 (cAMP responsive element binding protein like 2)
- CXCR4 (C-X-C motif chemokine receptor 4)
- DCAF6 (DDB1 and CUL4 associated factor 6)
- DERA (deoxyribose-phosphate aldolase)
- DSG2 (desmoglein 2)
- EP400 (E1A binding protein p400)
- EPOR (erythropoietin receptor)
- FBXO24 (F-box protein 24)
- GAPDH (glyceraldehyde-3-phosphate dehydrogenase)
- GATA2 (GATA binding protein 2)
- GDF3 (growth differentiation factor 3)
- GINS2 (GINS complex subunit 2)
- GJB3 (gap junction protein beta 3)
- HEY1 (hes related family bHLH transcription factor with YRPW motif 1)
- HMBS (hydroxymethylbilane synthase)
- HTR3A (5-hydroxytryptamine receptor 3A)
- IL15 (interleukin 15)
- IMPDH1 (inosine monophosphate dehydrogenase 1)
- INPP5K (inositol polyphosphate-5-phosphatase K)
- KCNJ16 (potassium inwardly rectifying channel subfamily J member 16)
- KCNK15 (potassium two pore domain channel subfamily K member 15)
- KDM4C (lysine demethylase 4C)
- KRT31 (keratin 31)
- LHX1 (LIM homeobox 1)
- MAP7D1 (MAP7 domain containing 1)
- MRPL24 (mitochondrial ribosomal protein L24)
- MVB12B (multivesicular body subunit 12B)
- NAV2 (neuron navigator 2)
- NAXD (NAD(P)HX dehydratase)
- NOTCH1 (notch receptor 1)
- NPAS1 (neuronal PAS domain protein 1)
- NPHS1 (NPHS1 adhesion molecule, nephrin)
- NR0B1 (nuclear receptor subfamily 0 group B member 1)
- NR0B2 (nuclear receptor subfamily 0 group B member 2)
- NUCB1 (nucleobindin 1)
- PTMA (prothymosin alpha)
- RELB (RELB proto-oncogene, NF-kB subunit)
- SQOR (sulfide quinone oxidoreductase)
- STX1A (syntaxin 1A)
- TIPARP (TCDD inducible poly(ADP-ribose) polymerase)
- ZKSCAN5 (zinc finger with KRAB and SCAN domains 5)

Down-regulated or lower (50):
SPPL2B, CLIC3, KCNG1, LDHC, JPT2, ARL2BP, CA4, PDE4DIP, IFNA2, CDC40, DNPH1, SH3BP5, GYG2, BCLAF1, ATXN7L1, SPINK2, HDAC6, CDK17, KIAA0753, SRPK3, PLP1, A1CF, CARMIL1, CLSPN, TSPAN4,
CDC25B, SOD2, NUBP2, GDI2, RHOV, FAM149B1, ASB4, XBP1, FEZ2, SRC, ETV5, SLC22A5, ERC2, DOCK9, SMNDC1, ATXN10, POLB, DPF2, SRGN, CLDN7, HCN2, GNS, ACSBG1, SLC22A1, SQLE
